Set: CPC007 A549 6H-fu jmbii105b-10.0
Species: Homo sapiens
Database: Enrichr library LINCS L1000 Chem Pert
Set type: genes differentially expressed after treatment with a drug or compound
Resource: https://clue.io/

Up-regulated or higher (22):
ZYX, GNL3LP1, ZSCAN16, ODR4, SRCAP, ZZEF1, CIB2, ZNHIT3, GNAI3, PIN1P1, ZNF783, HSPH1, GPR22, EDA, PTK2B, ZSCAN12, AMOT, MELK, P4HA2, ZNF787, NOSIP, HEMK1

Down-regulated or lower (53):
- ABCA1 (ATP binding cassette subfamily A member 1)
- ABHD6 (abhydrolase domain containing 6, acylglycerol lipase)
- ADCK2 (aarF domain containing kinase 2)
- AP3S2 (adaptor related protein complex 3 subunit sigma 2)
- APOOL (apolipoprotein O like)
- ARHGAP33 (Rho GTPase activating protein 33)
- ATP2B2 (ATPase plasma membrane Ca2+ transporting 2)
- ATP2C1 (ATPase secretory pathway Ca2+ transporting 1)
- BECN1 (beclin 1)
- CCDC81 (coiled-coil domain containing 81)
- CD24 (CD24 molecule)
- CD320 (CD320 molecule)
- COPS8 (COP9 signalosome subunit 8)
- CPA2 (carboxypeptidase A2)
- CRYGC (crystallin gamma C)
- CYP3A43 (cytochrome P450 family 3 subfamily A member 43)
- DCSTAMP (dendrocyte expressed seven transmembrane protein)
- DDX19A (DEAD-box helicase 19A)
- DPT (dermatopontin)
- ETF1 (eukaryotic translation termination factor 1)
- FMO2 (flavin containing dimethylaniline monoxygenase 2)
- FUBP1 (far upstream element binding protein 1)
- GCAT (glycine C-acetyltransferase)
- HBB (hemoglobin subunit beta)
- HBS1L (HBS1 like translational GTPase)
- HSPG2 (heparan sulfate proteoglycan 2)
- ITGB5 (integrin subunit beta 5)
- LHCGR (luteinizing hormone/choriogonadotropin receptor)
- NPAS1 (neuronal PAS domain protein 1)
- NPAS2 (neuronal PAS domain protein 2)
- NPR2 (natriuretic peptide receptor 2)
- NQO2 (N-ribosyldihydronicotinamide:quinone dehydrogenase 2)
- NRCAM (neuronal cell adhesion molecule)
- OR10J1 (olfactory receptor family 10 subfamily J member 1)
- PPP2R5D (protein phosphatase 2 regulatory subunit B'delta)
- PTPN13 (protein tyrosine phosphatase non-receptor type 13)
- RADX (RPA1 related single stranded DNA binding protein, X-linked)
- RFX1 (regulatory factor X1)
- SIGLEC8 (sialic acid binding Ig like lectin 8)
- SOX11 (SRY-box transcription factor 11)
- SPICE1 (spindle and centriole associated protein 1)
- STAMBP (STAM binding protein)
- TAPBPL (TAP binding protein like)
- TBC1D31 (TBC1 domain family member 31)
- TGM3 (transglutaminase 3)
- TIMM9 (translocase of inner mitochondrial membrane 9)
- UBQLN2 (ubiquilin 2)
- UBR7 (ubiquitin protein ligase E3 component n-recognin 7)
- XBP1 (X-box binding protein 1)
- YRDC (yrdC N6-threonylcarbamoyltransferase domain containing)
- ZNF821 (zinc finger protein 821)
- ZWILCH (zwilch kinetochore protein)
- ZWINT (ZW10 interacting kinetochore protein)
